DKK3 Kidney knockout GSE75925
Mus musculus, Enrichr library RNA-Seq Disease Gene and Drug Signatures from GEO

Study: GSE75925
Set type: genes differentially expressed between conditions of a GEO RNA-seq study
Resource: http://www.ncbi.nlm.nih.gov/geo/

Up-regulated or higher (498):
Dglucy, Abca1, Abcc4, Acat3, Acsm1, Acsm2, Acta2, Adgrg1, Adh1, ADSS, Aebp1, Aen, Ahnak, Ajuba, Akap12, Aldh1a2, Aldh2, Amotl2, Angptl4, Anxa5, App, Arhgap26, Arhgap45, Arhgef12, Arid1a,
Arpc1b, Atp2a2, Atp6v1b2, Axl, B2m, B4galt1, Bcam, Bcl2l1, Bgn, Bhlhe40, Birc3, Bmp6, Brd2, Bspry, Btg2, C1qa, C1qb, C1qc, C1qtnf1, C3, C4b, Cadm1, Cald1, Calr, Cap1,
Capzb, Card10, Ccn1, Ccn2, Ccng1, Ccr2, Cct5, Cd14, Cd36, Cd52, Cd74, Cd81, Cdh11, Cdkn1a, Cebpd, Celf1, Ces2e, Cfb, Cfh, Cfl1, Cgnl1, Chd3, Cish, Clk1, Cltc,
Cluh, Col12a1, Col15a1, Col18a1, Col1a1, Col1a2, Col3a1, Col4a1, Col4a2, Col5a2, Col8a1, Colec12, Comt, Copa, Coro1a, Cp, Cpe, Cpeb4, Cpn1, Cpt1a, Cryab, Crym, Cryz, Cst3, Cstb,
Ctdsp2, Ctnnb1, Ctsa, Ctsb, Ctsc, Ctsl, Ctss, Ctsz, Cxcl16, Cygb, Cyp24a1, Cyp4a12a, Cyp4a12b, Nopchap1, Dbi, Dcdc2a, Ddb1, Ddi2, Ddx39b, Ddx41, Dhcr24, Dhdh, Dnaja1, Dnase1, Dpp7,
Dtx4, Dync1h1, Dynll1, Eef1a1, Eef1b2, Eef1g, Eef2, Efhd2, Egfr, Egr1, Eif3a, Eif4a1, Eif4b, Emilin1, Emp1, Ephx1, Erbb3, Errfi1, Ethe1, F2r, Fam168b, Fat1, Fbn2, Fcgr2b, Fcgr3,
Fga, Fgb, Fgf1, Fgg, Flna, Fn1, Fosl2, Fth1, Ftl2-ps, Gabarapl1, Gas6, Gbp2, Gbp6, Gbp7, Gc, Gdf15, Ghitm, Gls, Gm10052, Ftl1-ps1, Gm10275, Atp6-ps, Gm11478, Uba52rt, Gm15427,
Gm15500, Gm20547, Gvin2, Gm5641, Gm6394, Rps7-ps3, Gm7536, Gmpr, Gnai2, Gpc3, Grn, Gucy1a1, H1f2, H2-Aa, H2-Ab1, H2-D1, H2-Eb1, H2-K1, H2-T23, H2bc4, H6pd, Havcr1, Hbb-bs, Helz2, Hnrnpc,
Hsp90aa1, Hsp90ab1, Hspa5, Hspa8, Hsph1, Htra1, Huwe1, Idh2, Ier5, Ifi30, Ifitm3, Ifngr1, Igf1r, Igfbp7, Igha, Ighg2b, Ighg2c, Ighm, Igkc, Igkv1-110, Ihh, Iigp1, Il33, Il6st, Inppl1,
Ipmk, Irgm1, Irs2, Itgam, Itgb1, Itgb2, Itgb5, Itm2c, Jak1, Jchain, Jun, Junb, Kcnj16, Kdm2a, Klf13, Lamp1, Laptm5, Lasp1, Lbh, Lcp1, Ldhd, Leng8, Lgals1, Lgals3bp, Lgi2,
Lgmn, LHFP, Lipa, Litaf, Ly6e, Lyz2, Macf1, Maf, Man2a2, Map1lc3b, Map4k4, Mapkapk2, Mcl1, Mgl2, Mgp, Mid1, Mlxipl, Mmp14, Mpeg1, Mprip, Msn, mt-Co1, mt-Nd4l, Mt1, Mt2,
Mycbp2, Myh9, Myl6, Mylk, Naca, Napsa, Nbr1, Nckap1l, Ndrg1, Nedd4, Nek6, Nfkb1, Nid1, Nisch, Nmrk1, Noct, Nox4, Npc2, Npm1, Nrp1, Nt5e, Nuak2, Numa1, Oga, Ogt,
Osmr, Pabpc1, Pak1, Pakap, Papola, Parp14, Parp3, Pdgfb, Pdgfra, Pdk4, Pea15a, Pfn1, Phlda3, Piezo1, Pik3r1, Plac8, Plat, Plau, Plbd1, Plec, Plekhb1, Plekho1, Plin2, Plpbp, Pltp,
Pnrc1, Polr2a, Ppfibp1, Ppp1r9b, Psap, Ptpn13, Ptpn23, Ptprc, Pxn, Rab11fip3, Rab11fip5, Rab31, Rack1, Rbp1, Rcan1, Rdh10, Rere, Rgs4, Rhob, Rhoc, Rnf114, Rnf183, Rnf213, RP23-145I16, RP24-560O24,
Rpl10, Rpl10a, Rpl10a-ps1, Rpl13, Rpl15, Rpl17, Rpl18, Rpl18a, Rpl19, Rpl23, Rpl23a, Rpl26, Rpl28, Rpl3, Rpl31, Rpl4, Rpl6, Rpl7, Rpl7a, Rplp0, Rplp2, Rps10, Rps13-ps1, Rps15, Rps15a, Rps16,
Rps16-ps2, Rps17, Rps18, Rps2, Rps20, Rps24, Rps27, Rps27l, Rps28, Rps3, Rps3a1, Rps4x, Rps5, Rps6-ps4, Rps9, Rpsa, Rpsa-ps10, Rsrp1, S100a10, S100a11, Sash1, Sbno2, Scarb2, Sdc4, Selenbp2,
Selenop, Serpina10, Serpina1b, Serpina3g, Serpine1, Serpine2, Serpinf2, Serping1, Sesn2, Sfpq, Sh3bgrl3, Sirpa, Slc13a1, Slc16a1, Slc20a1, Slc25a36, Slc35e3, Slc38a2, Slc38a6, Slc47a1, Slc4a4, Slc5a2, Slc6a6, Slc6a8, Slfn5,
Snrnp70, Socs3, Son, Sparc, Sparcl1, Spink1, Spon1, Spp1, Sptan1, Sptbn1, Sqstm1, Srcap, Srrm2, Stat1, Stat3, Steap2, Supt5, Syne2, Syngr2, Tab2, Tacc2, Tagln, Tead2, Tgfbr2, Tgm2,
Tgtp1, Tgtp2, Thbd, Thbs1, Tifa, Timd2, Timp1, Timp2, Tle3, Tln1, Tmem140, Tmem176a, Tmem176b, Tmem252, Tmem43, Tmigd1, Tmsb10, Tmsb4x, Tnc, Tnfrsf12a, Tnfrsf1a, Tns3, Tpp1, Tpt1, Tpt1-ps3,
Trim12c, Trim25, Trio, Trip12, Trp53inp1, Tsc22d1, Tuft1, Txnip, Ubb, Ubc, Ubr4, Ucp2, Unc93b1, Vcam1, Vcl, Vil1, Vim, Wdfy3, Xbp1, Ybx1, Ypel2, Zfp36l1

Down-regulated or lower (498):
Bkgd 9530068E07Rik Aacs Aadat Abca3 Abcd3 Abhd14b AC149090 Acaa1b Acadm Ace Ace2 Aco1 Aco2 Acox1 Acsm3 Actg1 Acy1 Acy3 Adhfe1 Adra2b Agps Ahcy Aif1l Ak4
Akr1a1 Akr1c14 Akr1c21 Aktip Aldh1l1 Aldh6a1 Aldh9a1 Aldoa Aldob Amacr Ankrd13c Aoc1 Aplp2 Aqp1 Aqp2 Aqp3 Arf1 Arf4 Arhgap24 Arl6ip1 Atp11a Atp1a1 Atp1b1 Atp5f1a Atp5f1b
Atp5f1c Atp5f1d Atp5if1 Atp5mc3 Atp5pb Atp5pd Atp5pf Atp5po Atp6v0a4 Atp6v0c Atp6v1a Atp6v1b1 Atp6v1e1 Atp6v1h Auh Azin1 BC089597 Bcat2 Bnip3 Calb1 Calm2 Calml4 Ca12 Ca15 Cat
Cav1 Cav2 Ccnd1 Cd164 Cd24a Cd59a Cd9 Cdc50a Cdh1 Cdh16 Cdo1 Cdr2 Cenpb Cep85 Ces1f Ces2c Chchd2 Chd9 Chpt1 Chuk Clcn3 Clcnkb Cldn19 Cldn4 Cldn7
Cldn8 Clic4 Clu Cmtm6 Cnbd2 Cndp2 Col6a3 Cox5a Cox6c Cox7a2 Cox7b Coxfa4 Cryl1 Csrp2 Cth Ctnna1 Ctsd Cttn Cubn Cxcl12 Cyb5a Cyb5b Cyc1 Cyp2a5 Cyp2e1
Cyp2j11 Cyp2j13 Cyp2j5 Cyp4a10 Cyp4a14 Cyp4a31 Cyp4b1 Cyp51 Cyp7b1 Dag1 Dbp Decr1 Defb1 Dgat2 Dkk3 Dld Dnajc3 Dpp4 Dstn Dynll2 Dynlt1b Dynlt3 Ech1 Eci3 Ehf
Ehhadh Eid1 Eif5 Emc10 Enpep Enpp2 Entpd5 Epcam Etfa Etfb Ezr Fah Fam20b Far1 Fbln5 Fbp1 Fcgrt Fhl1 Fmo1 Fmo5 Fstl1 Ftl1 Fuca2 Fut9 Fxyd2
Fzd4 G0s2 Galnt1 Galnt11 Gas2 Gcdh Gclm Gcnt1 Gde1 Ggt1 Ghr Gipc2 Gk Glb1l2 Glud1 Gm10053 Hsd3b8 Gm28661 Gm29216 Hsd3b9 Gnb2 Gng12 Gpc4 Gpd1 Gpx1
Gpx3 Gsn Gsta2 Gstm1 Gstz1 Guca2b Gvin1 H1f0 H2az1 H3f3a H3f3b Hadh Hao2 Hexb Hgd Hgsnat Hibadh Hif1a Hlf Hmgb1 Hmgcs1 Hmgcs2 Hmgn2 Hnrnpa3 Hoga1
Hoxb9 Hoxd8 Hpn Hps5 Hsd11b2 Hsd17b4 Hsd3b3 Hsd3b4 Hspa9 Htatip2 Hykk Idh1 Idi1 Igfbp5 Inmt Insig1 Iqgap1 Irf3 Itgav Itm2b Ivns1abp Kap Kcnj1 Kcnk1 Keg1
Khk Kl Klhdc7a Klk1 Kng2 Krt7 Krt8 Lactb2 Lad1 Lamb1 Lamc2 Lamp2 Lars2 Lcn2 Ldha Ldhb Lgals3 Lpl Lrp2 Ly6a Lypla1 Mal Mal2 Mat2a Mcfd2
Mdh1 Me1 Me3 Mep1a Mep1b Met Tmt1a Tmt1a2 Mfge8 Miga1 Miox Mlec Mme Mpc1 Mpc2 Mpv17l Mrfap1 mt-Atp6 mt-Co2 mt-Co3 mt-Cytb mt-Nd1 mt-Nd2 mt-Nd3 mt-Nd4
mt-Nd5 mt-Nd6 Mtpn Myl12a Myo6 Myo7a Nampt Nat8 Nat8f1 Nat8f2 Nat8f6 Nceh1 Ndufb8 Ndufc2 Nfe2l1 Nherf1 Npnt Nr1d2 Ca2 Nr2f2 Ntn4 Nucb1 Nucb2 Nudt19 Nudt4
Nus1 Oat Oaz1 Odc1 Osbpl9 Oxct1 P3h2 P4hb Pah Papss2 Pck1 Pcx Pcyox1 Pdxk Pdzk1 Pdzk1ip1 Pebp1 Pecr Peds1 Pfn2 Pgam1 Pgk1 Pgrmc1 Phyh Pik3c2a
Pink1 Pkm Polr3e Por Pou3f3 Ppp1cb Prdx1 Prdx5 Prom1 Prss8 Pter Pth1r Ptma Pycard Qdpr Rab18 Rab1b Rab2a Rad21 Ramac Rbbp4 Rbm3 Rdh16 Rgs5 Rhcg
Rhoa Rida Rnf128 Rnf181 Rpl13a Rps13 Rras Rtn3 S100a1 S100g Samd9l Scd1 Scd2 Scnn1a Scnn1b Scnn1g Scp2 Sdha Sdhd Sec62 Selenbp1 Selenot Sema3c Serinc3 Serp1
Serpina1a Serpina1d Serpina1f Serpinh1 Sgk1 Shmt2 Slc12a1 Slc13a3 Slc16a4 Slc16a9 Slc17a3 Slc22a12 Slc22a19 Slc22a6 Slc22a8 Slc23a1 Slc25a10 Slc25a11 Slc25a13 Slc25a39 Slc25a4 Slc25a5 Slc27a2 Slc31a1 Slc34a1
Slc35a3 Slc35f5 Slc37a4 Slc51a Slc5a8 Slc7a13 Slco3a1 Smoc2 Smpdl3a Sord Sprr1a Sprr2a2 Sqle St6galnac2 Stx7 Suclg1 Sult1d1 Sumo1 Sumo2 Susd3 Sypl1 Sytl2 Tacstd2 Tax1bp1 Tceal9
Tcn2 Tef Tfcp2l1 Tfrc Thnsl2 Timp3 Tle5 Tm9sf2 Tm9sf3 Tmbim6 Tmed7 Tmem174 Tmem229a Tmem52b Tmem59 Tmem64 Tmprss2 Tnfaip8 Tnfrsf21 Tpd52 Tpi1 Trim12a Trp53inp2 Tspan8 Ttc36
Ttr Tuba1a Tubb4b Txn1 Ugt2b37 Ugt2b38 Ugt3a1 Ugt3a2 Ugt8a Umod Uqcrb Uqcrc1 Uqcrc2 Uqcrfs1 Uqcrh Usp2 Vamp8 Vcp Vdac1 Wfdc2 Wsb1 Wwc1 Ywhaq
